Organism: Homo sapiens
Source: Harmonizome dataset Carcinogenome Chemical Perturbation Carcinogenicity Signatures
Set type: small molecule perturbation
Association: gene-small molecule perturbation associations by differential expression of gene following small molecule perturbation
Measurement: gene expression by L1000 assay

Increased expression (1000):
NFKBIE COMP MAMLD1 SYN1 COL11A1 HMOX1 LOXL1 ARID5B ADAT1 WRNIP1 PHKG2 SLC35A1 PAF1 MTM1 PTGIR SIGLEC9 ATRNL1 EPB41L5 ITFG1 OR10H3 CRX JCAD CELA2B SEMA5A COLEC10
MAN2C1 PLXNB1 ZFPM2 TGFB3 GPATCH2L ADO ADCYAP1R1 PTPN1 GSTM2 LRRC32 APOL5 CNMD PRMT7 DFFA FCHO1 KIAA1614 UBQLN2 PTPRT ZNF250 GAGE1 IQSEC2 OR1D2 SYNPO2 FGFR4 TAS2R16
ZNF586 OR2H1 GSDMB NHLH1 AIPL1 NTF3 WASHC5 CAB39L ZNF197 STXBP5L EGF GHRH GARRE1 PTK2B CD1B HBA1 E2F2 SPATA7 B3GALT2 ZNF667 DOK5 CHST5 KRT83 SPAM1 BACE1
CCDC71 TIMP2 WDR46 NPY4R2 CYP2C19 MKNK1 ZNF415 SEMA6B RAPGEF1 GFM1 TMLHE RAP1GAP RRH RBPJL GPR132 GHR NMBR CBFA2T3 EFHD1 RASL11B OR10J1 AGPAT4 KLHDC8A ANO2 TAS2R13
BFSP2 CLIP3 BRD9 ACSM3 ZNF350 ZNF232 SARM1 MAGEA8 ICAM1 ZNF154 FBXL7 PODNL1 FAABTP TRIM49D2 EMX1 CCL3L3 ERBB4 SLC2A4 TRAPPC14 TMEM143 RFX4 DNMT3A HBZ DNAI4 NABP1
CRB1 PHF13 DRP2 OR1E1 CACNA1C CIAO3 RDH16 TRIM36 NEUROG3 ZNF221 NFATC4 FGF23 ZNF93 GRIN2B TENT4A CDK3 TULP2 TRO ETS1 TAS2R4 LGI2 DCAF4 VRTN PRKCE SPIN2A
CLDN14 BTNL2 CSRNP2 GPR32 SLC27A6 NOTCH4 CPLX3 CCDC177 PEX5L GPR63 MSI1 PTPRD USP27X TRIB1 ATP8B3 RFX3 STON1 CHRM5 STX4 ZNF701 TM6SF1 HRH2 DNAH17 KCNA10 TREML2
PKDREJ TRIM45 GHSR CEP41 GPR75 IFT54 GDPD3 EPHB1 RFPL3 USH2A CACNG2 ADAM21 PCDHB1 ADGRB2 CREB1 SEMA7A FGF5 ETV3 CAPN9 DIPK2B CACNA1F CD101 SLC6A12 LMAN1L SLC22A13
IL1R1 GPER1 GOLGA6B ZNF141 GNB3 CETN1 IL25 OTOR TAS2R3 PHAF1 HTR1E MASP1 SULF1 AGTR2 VASH1 SPATA17 PAOX ITIH1 TBXA2R SNAI1 CFAP69 COL8A2 PIGU CAPN11 RPGRIP1L
CIBAR1 OR10H1 H2BC21 GNAT1 MAPK8IP3 ZNF696 ZP2 AICDA PRKG1 IL23A CNPY3-GNMT GNL1 ISYNA1 CABP5 LEFTY1 ARPIN-AP3S2 ICAM5 CCRL2 TEX14 MMP15 GTPBP2 DNAH2 ASGR2 CERK OSGIN2
GPR21 ZSCAN9 SLC2A10 NEUROG1 AJAP1 CPLANE1 OR2C1 GJB4 NHERF4 GRIK4 TAC3 TBCEL KIF26B AMHR2 TRHR MOCS1 ELMO3 KLHL1 WIF1 BTBD8 IQSEC3 ST3GAL2 FPGT-TNNI3K SIK2 GABRG3
PCDHGA9 PIK3R5 E4F1 HBE1 MAG RIC3 CA5B SGCD GRIN2A JHY COLQ PDE12 ADAMTS7 SMIM41 TUT1 KCNG2 PPP4R4 LUZP4 TMC7 ADTRP FKBP6 ARL4C PCDHGB5 LRRK1 TAF1C
EMILIN2 ANKS1B SLC24A4 CTRL CEBPE ADRA2B TRAM2 PTPN21 TNR OR11A1 SNED1 TRAPPC6A ITGAX ASXL3 KCNJ5 KLF8 TMEM8B PAFAH2 BACH2 ZNF589 OR7A10 RIMS1 KCNJ9 EMP2 SLC30A4
MEF2C NACAD FUT5 LRCH3 TEK SLC14A2 OR1E2 APOBR ODAD2 IFNW1 S1PR2 HRK BMP4 SLITRK2 GDAP2 SCN9A RCBTB2 DCUN1D4 SYP KCNJ10 CRMP1 ZNF257 MAGEC3 INHBA PRSS50
NPBWR2 OPN1MW3 WNT2 CCL2 DGKG DGKI GPRASP1 B3GALT5 IL36A GATA2 SLC28A3 ADARB2 KRTAP2-3 ONECUT1 ABL2 ANGPTL2 ZNF235 IFNAR1 ZNF215 OMG OVOL3 UNC13A GJA5 DENND4A NYX
NXPH3 GABRQ GJA3 MAPK10 ALX3 APOBEC3F ZNF506 LHX3 FGF7 KRTAP1-1 ZSWIM8 ZKSCAN4 GRM5 EGFL6 FGD2 TCP10L IMPG2 NAB2 KCNA1 ANKRD37 GPR50 ABCG4 GLI2 ACAN LATS1
TRIM13 UNC5B GPRC5D PSG2 PPOX NOPCHAP1 CNKSR2 SPTBN5 TERT POM121L2 CHRM2 SHCBP1L GRAP2 MYBL1 NDOR1 CARD14 REC8 C5AR2 CNGB1 CAMK1D SYNDIG1 GRB7 HAO1 PCDHA10 KLC3
SYN2 SORCS3 KISS1 HTR1A RAB6B KCNC1 NTN3 TICAM1 PTGDR2 ST8SIA5 SPACA1 PFKFB2 NIPSNAP3B KLK15 SNX13 WNT2B CDHR2 PYHIN1 FN3K CAMTA2 TENM4 PLSCR2 RAB40A TAS2R7 ABCC1
ENTREP1 CHRNA10 OR2W1 KCNJ6 KCND1 IFNA7 BPY2B ZNF423 LOC124903372 SLC6A13 POU6F1 SLC8A2 CSPP1 TEX15 GSE1 PROP1 CASS4 PAX4 HBB RGCC TBC1D31 PSME3IP1 INS ADORA1 CHN1
CACNA1G MOB3B OR1G1 CNTN2 CA4 CLEC10A ZNF85 PDE6H PCDHGC3 PSG5 GSTM4 LCAT MC5R MYO3A PRH1-TAS2R14 ANKRD34C TBX4 ARC TRPV5 CYSLTR2 GUCY2F HSF4 NTNG2 CHD6 RASA2
CSDC2 PON1 SOX14 CCR8 CPZ CRYBA2 LRRC36 NPHP1 PLPPR1 P2RX3 PMFBP1 SLC1A7 CCR9 TAS2R10 NFASC HLX NPTX1 TUBA8 RADX ZFP2 GRM6 ZFR2 CEP164 RNF17 DYRK3
KRT32 NR5A1 ANKRD26 FMOD H2BC17 TLL2 SPANXB1 RIPPLY3 FAM246A FGF14 SLC49A3 TRPA1 AMELY INTS1 AQP8 MAGEB3 KCNE2 GNAT2 KIF25 PCDH11X LSAMP PDZD7 CDH9 TNFSF8 ZNF202
VN1R1 OR5I1 LRRN2 TNFRSF4 CHRNB3 CUX2 ARHGEF38 VTCN1 DNAAF3 OR12D3 ZNF623 SLC16A8 PKD1 INSL5 PRKACG ASB1 TTLL3 PPM1E DIRAS2 G6PC2 GPRIN1 CCDC82 TAAR2 IFNA10 FETUB
NLGN3 SCN8A IGFBP3 CCL24 MYLK OR3A1 CDC45 ZNF671 DAO AANAT FTCD CD200 GPR25 PACS1 ADCY2 XCR1 TRIP11 TF H2BC3 PRDM9 IFNA21 GRPR ZNF682 MYO16 KCNV2
HHLA1 PTGS2 RAB43 PDE5A OBSCN ACE EMC10 IFNA2 IL13 INKA2 FSHR PRDM14 IGFBP5 INHBC NOVA2 BIRC7 KCNA5 CALCOCO1 PKLR ZNF79 LOC122526780 KRI1 PCK2 TREM2 NCR3
SUSD4 GLT8D2 LGALS13 GDAP1 ZSCAN18 TREH TDRD12 HAPLN2 NANOS3 IL4R TRPV6 ZNF804A CFAP68 TBX6 OPRD1 KCNH1 INSL6 GPR176 VPS50 FOXG1 MKRN3 MGAM2 HMHB1 ADAM30 GTPBP10
UBE2W ATP1A3 GPR3 FRMPD4 TEX13A SEPTIN5 ASGR1 PPEF1 MAP6D1 ATP6V1C1 MXRA5 ZNF225 MROH9 OR7C1 CCL7 ZNG1A ACVRL1 SLC18A1 RASGRF1 NR0B2 UBQLN3 EMSY INSRR CHRNB4 CEACAM4
DUSP11 H2BC6 PLEKHO1 RGSL1 TTC21B COL10A1 FAM135A GFOD1 TET3 SLC5A2 GFRA4 PPARD SCN4A FRY OMP ZKSCAN8 SNCB GALNT8 EBLN2 ADCY10 TAS2R8 BMP10 VHL NPVF SCRT1
CABP1 ERN1 MMAB KCNK13 DUSP21 CHRNG SSTR2 ELAC1 SLC1A6 CCR3 GTF2IRD2B SARS1 PCDHGA11 OR2B2 NR2E3 ADAMTS12 PHC1 KDM6B ZBTB44 DCX IKBKB THPO IL33R TRPC4 KIF24
CNNM2 SLC34A1 CRLF2 DOC2A TESK2 ASCL3 LCN1 ANXA9 LOC102724560 UPK1A CDH8 LIN37 CRYBA4 TTC39A GPR173 FRMD1 IL22 PCDHB8 PNLIPRP1 PAX1 AIFM2 EPS8L1 ASIC4 NPAP1 SCG3
LSM14B SSTR3 BEAN1 TBX1 MS4A5 MLLT1 CSRNP3 LUC7L B3GALT1 ZNF365 CA7 MLNR PRDM5 CXCL2 RASL10A NDUFAF5 ARHGAP33 SAMD4B BRSK2 STIMATE EPHA7 PACC1 SLC9A2 AVPR2 GNRHR
GPLD1 ZNF606 TBL1Y ADH1A USP29 GPR37L1 SERPINI2 AP4M1 WSCD1 TRPM6 GRM7 CAMKV FSCN2 GRK4 GPR12 ZSCAN26 IFNA16 GREM1 SLC66A3 NCR1 PROZ CYP7B1 AMH TCF21 POU4F2
ZNF157 BCO1 ZNF385D ADCYAP1 KCND2 ZNF559-ZNF177 P2RY4 TPSD1 ZNF276 TRHDE RAB3B HOXB1 KCNQ2 KCTD15 OR2S2 B3GAT1 LINC02854 AEBP1 GNG13 H2AP ADGRG1 FAM13C HLA-DRA TRIM10 ELAVL4
CELA2A THRB ADGRB1 TTC22 NEU3 KCNV1 SLC25A30 RASAL1 RUNX1 MYH14 PAX8 KRT19 CHRM4 DKK3 OR2J3 PSPN HGFAC PARP11 SCN3A SPICE1 CTXND1 ZNF613 PDGFRA PSG11 MCF2L2
TPPP MAGIX IFT22 CDIP1 IFNA5 PLA2G7 LPA PDCD1 RHCE LRRC15 NTN1 CLEC5A LPAR4 MUC3B BEGAIN MORC1 ZKSCAN3 RASA3 AGER BEST2 KLHL18 COQ8B TAS2R9 MPPED1 ARID3A
TRPM8 EXOC6B PSORS1C1 DSCC1 DGKB HTR6 ACTL8 SRD5A2 ZNF507 TMEM35A ARHGEF15 SLC26A1 MC3R OR2F1 FOXH1 NOTCH1 TSNAXIP1 ACVR2B SCRN3 CFAP44 FAM149B1 MCHR1 AGAP2 HAND2 PCDHGA8
RNF25 STON1-GTF2A1L IFNA8 HRH3 PCDHGA10 ACTL7B KIF13A NOL3 PDE1B GBX1 TSBP1 DCAF13 HECW1 CNPY3 BRWD1 CACFD1 CDKL5 SOX2 TBX5 CLCN2 CLEC4M OR3A2 OSGIN1 ZNF549 TBR1
LINC02210-CRHR1 SLCO3A1 ZIM2 TEC CA8 NGF OR2J2 ATP2A3 ANKRD6 LHCGR SARDH KCNQ4 EFR3B DNAJC17 KCNB1 OR51E2 COL11A2 ULBP1 DDX4 PLA2G1B DIP2C CTNNA3 DOT1L SP4 RFPL1
RLBP1 PREX2 FAH ECEL1 EXD3 CTAGE1 BSN PTK7 PARD6A OR7E24 CYP17A1 TAGLN3 REEP2 CCL4 MMP24 ZNF471 PCDHGA1 FST CALCRL DLGAP2 LOC107987479 DNAJC28 NIT1 HID1 ABCD2
TAS2R1 CYP2W1 CNTFR ZNF318 TRIM49B TESK1 KLF13 FGFR2 KRTAP5-3 ZNF331 LALBA RGL4 OR1A2 RNF2 PWWP3A PSG3 MMP16 TIGD6 EFNA2 DENND2A ZPBP IL13RA1 LRIT1 ACR CHRNA3

Decreased expression (1000):
DDIT4, PCNA, SLC35F2, DCK, HOXA5, PSMG1, UBE3C, GLOD4, HDAC2, BAG3, UQCR10, CD81, SDHB, CDC20, PFN1, KIF14, COTL1, PLK1, TIMM9, ASCC3, KIF20A, FABP5, CCNB2, PCBD1, ADRB2,
SACM1L, CRYZ, ADI1, MYC, FASTKD5, IARS2, BLCAP, CNDP2, CDC25B, TARBP1, FPGS, PGM1, PSME1, GRWD1, CD58, TGFBR2, HOXA10, ANXA7, TSPAN3, EZH2, IBTK, BACE2, OXA1L, DHRS7, SLC25A46,
LRP10, BASP1, INPP1, STUB1, MSMO1, SLIRP, CARMIL1, PSMA3, CCNA2, YTHDF2, SUV39H1, LPGAT1, MLEC, PSMB8, RWDD1, GTF2A2, AKT1, NME4, POLR2F, OAT, BCL7B, ZDHHC6, ARFIP2, EBNA1BP2, ARL6IP5,
RNPS1, PPP1R8, SNX6, CDK7, PSMD10, MSN, TMCO1, GALE, ERH, ANKRD10, NDUFC1, NHP2, PYGL, UBE2C, PRPS2, STOM, AFG3L2, ETFB, CDCA4, ALDH9A1, DCTD, RRAGA, USP14, PAFAH1B3, ELOVL6,
PARP1, LDHD, FSTL3, MRPL33, PPP2R2A, SEC61A1, KRT10, CTSL, FHL2, MGST2, ACOT9, RNASE7, FKBP14, NPR2, FKBP3, CLTC, LBR, JPT1, THAP11, SNRPF, TMX1, TXLNA, TOP2A, TACC3, CSK,
B4GAT1, MNAT1, CRTAP, MRPS16, SREBF1, TSPAN14, ZMPSTE24, NPC2, ANXA3, SKP1, MICU2, NDUFA3, TMED3, EPRS1, GCSH, ANP32E, PROCR, COMMD3-BMI1, TMEM109, NEK7, TCERG1, SKIC8, PSMG2, SNAPC1, DSG2,
SEMA4D, NSA2, BMS1, S100A4, HMGCS1, BST2, UFM1, MRPL3, MPZL1, PPIC, ATP1B1, GYS1, PTGES, XPO1, MTMR6, GRB2, RPL36AL, NNT, CDK4, NIT2, NEDD8, HSD17B10, TRIM28, TOR1AIP1, ARL10,
ODAM, MCUR1, ILK, RPL36, BLVRA, SHOC2, SF3A1, BECN1, JTB, TFB2M, COPB1, HOXA10-HOXA9, UTP20, PRDX4, PMF1-BGLAP, ZDHHC24, TMEM11, MRPS7, PARP4, SYPL1, MRPS2, C2CD5, DCTN6, SRSF9, DUS1L,
RTRAF, GTF2H5, TSNAX, GNG12, DLGAP5, GTPBP8, PUF60, ECHS1, IDI1, HNRNPR, MZT2B, BUD23, IDE, VAPA, RBKS, SNRPD2, IL18, KDM1A, TM9SF2, CENPA, PGRMC1, THOC7, VPS4B, SIGMAR1, EAPP,
CHPT1, NLRP2B, HNRNPH2, HSPBP1, ALG5, OXSM, POTEF, ATP6V1G1, SLC35B1, CD164, CDKN3, RBBP4, CTR9, RYK, UBE2M, XPO6, RPRD2, LRPAP1, PPP1R14B, CDK1, NDUFB6, SNRPB, LSM2, CNIH1, CDK2AP1,
CHEK2, HSPE1, CNPY2, SLC22A5, LAMC1, NDUFB1, HINT1, CMPK1, POLR2I, SEC23A, NDUFA1, MICALL1, POLR1A, MOAP1, PPIE, PCMT1, G3BP1, SNX24, PPA2, UQCRQ, GET3, TSPAN6, MRPS33, PITRM1, CBR3,
ATP6V0E1, ALDH18A1, CAPNS1, TRPC4AP, CST3, MYDGF, MRPL12, HDAC1, G6PC3, CASP7, AKAP11, SUPT16H, SEC13, PRMT1, CDC23, SYNE2, UQCRC2, RSAD1, SELENOW, DRAP1, EMC6, MED4, ZNHIT3, SRMS, TCTA,
MDH1, CAMLG, GGNBP2, UBE2E1, MAP4K4, PSMA4, AKAP8, CASC3, RBM14-RBM4, NIPSNAP1, CSTF3, ACTR10, PEBP1, SNRPC, MRPL58, TBCB, PHF11, MVP, CEP76, NR1D2, ASAH1, HAX1, SELENOF, GLB1, TENT5A,
SRPRB, RPS27L, CCT7, COMMD8, ABCE1, TM9SF1, RABAC1, TRIP6, HEATR1, URM1, EXOSC8, ATP5F1A, TTK, WASF3, IFITM2, ASF1B, HOXB7, RNMT, TM2D1, KDM3A, TOMM22, STMN1, EHBP1, CDC123, DYNLL1,
SSBP1, TFB1M, ARPC1B, PDSS2, WDR82, PLS1, GTF2E2, KIF2C, GTF3A, MRPL16, LDLRAP1, CD151, GALNT11, MYL12B, SNUPN, SOAT1, B2M, ISCA1, DYNLT3, PUM1, CNOT7, RBM42, CAPZB, WDR12, CAB39,
TMEM147, PCCB, YWHAB, NDC1, TRAPPC3, CAPZA2, IGFBP6, CRLF3, TPX2, IARS1, CCT4, BTN3A2, VKORC1, S100A11, ZNF274, DDX46, CDK6, ATP1A4, PEX3, ACP6, PARP2, GADD45GIP1, MKRN2, HACD2, ACTG1,
SPPL2A, TBP, TRIOBP, RPL32, YME1L1, MRPL9, TNFRSF12A, TMED1, BCL11B, KDSR, SSNA1, PRKAR1A, PDLIM2, CDC42SE1, SNRPG, PDHB, NPLOC4, BUB3, CAPN7, RPL41, YTHDC1, EMC8, REEP5, POLR2L, GSTP1,
SCYL3, TTC1, USF2, TBC1D4, TNFRSF10B, SKA1, COASY, FASTKD3, KDM3B, YIF1A, MCM3, RFK, PPP2R1A, MEMO1, TMEM9B, PDCD5, MAP3K6, HSPB1, USP33, RSRC1, PRKAA1, RPS13, SLK, TWF2, ZNF106,
SREK1, NELFB, HMMR, GDE1, CKAP5, RCC1L, LYPLA1, HSDL2, LRRC47, ADSL, RPP25, TSPO, LGALS3BP, RNF220, GYG1, RPL23A, TM9SF3, DCBLD2, RPS18, RANBP6, MGST3, CCT6A, PIGH, PJA2, NUP205,
MT1X, GIPC1, DNTTIP2, NDUFV2, EIF3I, INPP5A, LTBR, ARL6IP1, CHSY1, ZC3H4, LSM4, TMSB4X, PPP1CA, UQCC1, HNRNPK, RPS3A, TLCD3A, SACS, TGFBI, CD320, SH3D19, HARS1, PPP2CA, TBCA, MRPS35,
TSPAN4, PPARG, AMDHD2, TSPYL1, TSKU, POLE2, GRN, PCDHB16, NARS1, HMGB1, SDR39U1, SCML1, CCT3, PSMD8, COX5A, ARL6IP4, CRYL1, PIK3C2A, SNX3, PEF1, PIAS3, CMC2, RPS10, ENTREP3, MRPS15,
SKIC2, MRPL34, TXNDC9, PMPCA, PSMB6, RPS4X, SSR3, PGAM4, ATP5IF1, NIPSNAP2, TCEAL4, TASOR2, CKAP2, RPS6KA1, FIS1, ZBTB11, GMDS, GPBP1L1, HLTF, TOP2B, PTPN12, RETREG3, EEF1A1, NMI, VPS72,
SNRPB2, RPS19, SSR2, SERPINH1, SRPX, ATMIN, GFUS, FTL, GOLGA4, NUCKS1, DECR1, UROS, PFDN1, NPTN, DEPDC1, COQ3, MRFAP1L1, LAMTOR2, ANAPC5, ARPP19, UBE2S, NDUFB2, SELENOT, EIF4EBP3, RPLP0,
SNX5, BTBD3, SCAF8, C1QBP, SLC6A15, TECR, ATP5PD, PHF2, BIRC2, MAK16, S100A2, UBA3, MZT2A, RPS2, SPTLC1, CASZ1, CCDC59, GRSF1, RPL27A, COQ10B, COL4A2, ARPC1A, SMTN, ECHDC1, PFDN2,
MELK, SPDL1, AKR7A2, TIMM13, TARS1, RNF11, MRPS31, UBB, RPLP1, CLTA, NDUFB3, RPL13A, TRIM32, SNRPE, VPS26A, SLC41A3, RUVBL2, YRDC, IGF2BP2, CCNC, RAI1, QDPR, ARPC5L, IMPA2, P3H4,
PRDX1, IRAK1, NUDT15, HSD17B12, MRPL23, TIMP4, HOXA7, COMMD10, BEX3, CBX3, MTPAP, NOL8, RPL21, DDOST, SPG21, H3-3A, SNRNP40, CENPS-CORT, RDH11, SSR1, ZBTB24, DHCR7, JADE1, HPRT1, EDF1,
HDDC2, TFDP1, RPS12, IFRD2, SEH1L, PRKCH, RBM23, INPP5F, RPS15A, NDUFS1, LOC128031832, RPL18, CHUK, UBR7, PPP1CC, GPSM2, IFITM3, SUCLA2, WDR11, GNG10, TRAPPC8, HEATR3, VDAC1, ESD, FKBP11,
COX7C, SMAD5, SNRNP25, USP8, WDR1, TUFM, TUBB6, SDHC, GNPDA1, CAP1, RPS27, PTPN2, SLC39A1, OLA1, TCFL5, ANXA2, RPS26, GOLPH3L, ITGB6, SEC61B, TRMT11, DDX10, SAMM50, TMED9, COX7A2,
BIRC5, CTSC, FBXO7, NAP1L4, LAGE3, RNF103-CHMP3, TUBA1C, LYRM2, PRKAG1, RBM3, SERPINB6, RMI1, CDCA3, COX17, SUN2, NDFIP1, NPM1, PRPF39, SHCBP1, ATP5PO, FXR2, DCTN3, ERGIC2, RPL30, SEC23IP,
PBK, MORF4L2, ADNP2, IPO7, ORMDL2, GALNT1, FAM32A, TWF1, ELAVL1, PSMB1, TFG, SPCS1, RHOA, ATP5MF, RPS17, SRSF2, RPS29, PTOV1, KIF23, COQ2, ARL5A, PTP4A2, OXLD1, UTP11, PTMA,
TMEM126B, NCK2, RPS23, FXYD5, NUP54, FDFT1, BICD2, SELL, UBP1, S100A3, BCLAF1, NCOA4, DLGAP3, CENPN, COX6B1, ATRAID, HSPA4L, PPP2R3C, ZMYND11, KPNA3, ISCU, UGCG, HYAL2, RPL9, PIK3R1,
PPID, RANGRF, JARID2, NME1, ZNF428, RPN1, POLE3, RPS27A, CTPS1, RPL7A, RBBP7, TMEM14B, ANP32B, LARS1, RNPEP, DNAJC15, YARS1, UAP1, SIX1, PNKP, BTBD1, NOLC1, DCPS, SLC19A2, RPS9,
KHDC4, PLIN3, TAC4, ABL1, COCH, ECD, SUB1, RHOB, EIF4B, STX10, YES1, SRSF3, ITPA, C1GALT1, MID1IP1, UQCRFS1, SERINC1, MRPL39, GPN1, DUSP4, ACSL1, TMEM87A, EIF3E, TUBA1B, MICA,
PPCS, OSMR, MRPL19, MYCBP, ATP5MC3, ENTR1, KIF5B, NOAZFP, HAUS4, PHB1, ERLIN1, RPS15, REV3L, KRT14, GRPEL1, CCNG1, ERAL1, RPS11, CDK2AP2, PIR, GALNT2, PPIA, SDAD1, DDX54, ACOD1,
EPB41L2, PRMT3, LOC128966597, ING1, DEXI, PRNP, RGS2, IMPDH1, OGFRL1, MPHOSPH8, POLR2B, ZBTB38, ATP5PF, TMEM134, DNM1L, RPL39, POMP, SEC16A, HSPA14, RXYLT1, MAT2B, MRPL17, APOO, PITPNB, TMEM258,
NUP43, SPX, COMMD1, OAS3, SKAP2, UBA2, ATOX1, TRIM16, NDUFS3, ATP6V0B, COMMD3, NAPSA, ERP29, MED24, KANSL1, LDLR, CHCHD2, ECI2, RPL35, PXMP2, LRIG1, DAZAP1, DDTL, NPM3, CLINT1,
PTS, ANKRD17, RAB1A, HERC6, DERA, CCDC91, AP5M1, CHCHD3, SF3B5, MRPL42, RNF4, GRB14, CARS2, UQCRC1, BMAL2, POP5, PTPN20, USP21, METTL17, ADIPOR2, SAE1, TMOD3, KCTD9, SRRM1, RPL12,
RPL7, PMEPA1, AURKA, ANO10, HNRNPF, GMPPB, ZNF185, RTCB, GTPBP6, YAF2, YY1AP1, ABITRAM, PIK3R4, RPL19, FAM216A, LARS2, METRN, DCLRE1A, LSM7, HLA-DRB4, CD59, COX8A, DENR, KDELR2, ANAPC1,
HPS6, SNX17, WDR83OS, GMFB, GSTO1, ARFGAP2, COQ8A, RPL11, TRIAP1, CCL21, COX16, FLNA, DIMT1, SEC11A, ITGAE, ADGRE5, HSD17B7, CCNI, MTX1, SRP9, SMARCD2, USP1, FAM53C, SPAG7, RNASEH2A,
EXOSC10, SUCLG2, TMED2, ARHGAP12, EMC7, UQCRH, MEOX2, PLAGL1, ZNF593, AACS, MTDH, ACSL3, NRDC, HMGXB4, TRIM44, TPT1, TMEM50A, LSM3, NAE1, TBC1D9B, RPS8, RHOT1, WSB2, CAPZA1, TXNL4A

Gene list: CRCGN015_MCF10A.TP53.M_24H:B10
sulfuric acid compound with 2-methyl-1,4-benzenediamine (1:1) 100.34 um perturbation at 24 h in MCF10A.TP53.M (Carcinogenome)
